Gene list: BRD-A09719808_NCGC00188536-01_PC3_24.0_h_10.0_um
Species: Homo sapiens
Database: Harmonizome dataset LINCS L1000 CMAP Signatures of Differentially Expressed Genes for Small Molecules
Set type: small molecule perturbation
Association: gene-small molecule associations by differential expression of gene following small molecule perturbation
Measurement: gene expression by L1000 assay

Increased expression (129):
- 1060P11.3
- ACKR3 (atypical chemokine receptor 3)
- ADGRF5 (adhesion G protein-coupled receptor F5)
- ADM (adrenomedullin)
- APOLD1 (apolipoprotein L domain containing 1)
- AREG (amphiregulin)
- ARID5B (AT-rich interaction domain 5B)
- ASPN (asporin)
- ATF3 (activating transcription factor 3)
- BAG3 (BAG cochaperone 3)
- BAMBI (BMP and activin membrane bound inhibitor)
- BLNK (B cell linker)
- BTG1 (BTG anti-proliferation factor 1)
- BTG2 (BTG anti-proliferation factor 2)
- CCL4 (C-C motif chemokine ligand 4)
- CCN1 (cellular communication network factor 1)
- CCN2 (cellular communication network factor 2)
- CCNL1 (cyclin L1)
- CD55 (CD55 molecule (Cromer blood group))
- CDC42BPA (CDC42 binding protein kinase alpha)
- CDKN1A (cyclin dependent kinase inhibitor 1A)
- CEMIP (cell migration inducing hyaluronidase 1)
- CITED2 (Cbp/p300 interacting transactivator with ED-rich tail 2)
- COL10A1 (collagen type X alpha 1 chain)
- COL11A1 (collagen type XI alpha 1 chain)
- CPE (carboxypeptidase E)
- CRELD2 (CRELD disulfide isomerase 2)
- CSRP1 (cysteine and glycine rich protein 1)
- CST1 (cystatin SN)
- CXCL2 (C-X-C motif chemokine ligand 2)
- CXCL3 (C-X-C motif chemokine ligand 3)
- CXCL8 (C-X-C motif chemokine ligand 8)
- DDIT3 (DNA damage inducible transcript 3)
- DDIT4 (DNA damage inducible transcript 4)
- DNAJB1 (DnaJ heat shock protein family (Hsp40) member B1)
- DNAJB4 (DnaJ heat shock protein family (Hsp40) member B4)
- DNAJB9 (DnaJ heat shock protein family (Hsp40) member B9)
- DUSP1 (dual specificity phosphatase 1)
- DUSP2 (dual specificity phosphatase 2)
- EDNRA (endothelin receptor type A)
- EFNA1 (ephrin A1)
- EGR1 (early growth response 1)
- EIF1 (eukaryotic translation initiation factor 1)
- EIF4A1 (eukaryotic translation initiation factor 4A1)
- FILIP1L (filamin A interacting protein 1 like)
- FOS (Fos proto-oncogene, AP-1 transcription factor subunit)
- FOSB (FosB proto-oncogene, AP-1 transcription factor subunit)
- FZD10 (frizzled class receptor 10)
- GADD45A (growth arrest and DNA damage inducible alpha)
- GADD45B (growth arrest and DNA damage inducible beta)
- GPRC5A (G protein-coupled receptor class C group 5 member A)
- GRAMD2B (GRAM domain containing 2B)
- GRB7 (growth factor receptor bound protein 7)
- GREM1 (gremlin 1, DAN family BMP antagonist)
- HERPUD1 (homocysteine inducible ER protein with ubiquitin like domain 1)
- HLA-DQA1 (major histocompatibility complex, class II, DQ alpha 1)
- HLA-DQB1 (major histocompatibility complex, class II, DQ beta 1)
- HMOX1 (heme oxygenase 1)
- HSPA1A (heat shock protein family A (Hsp70) member 1A)
- HSPA2 (heat shock protein family A (Hsp70) member 2)
- HSPA6 (heat shock protein family A (Hsp70) member 6)
- HSPH1 (heat shock protein family H (Hsp110) member 1)
- ID2 (inhibitor of DNA binding 2)
- ID3 (inhibitor of DNA binding 3)
- IER5 (immediate early response 5)
- IGFBP3 (insulin like growth factor binding protein 3)
- IGHD (immunoglobulin heavy constant delta)
- IGHM (immunoglobulin heavy constant mu)
- IGKC (immunoglobulin kappa constant)
- IGKV1-5 (immunoglobulin kappa variable 1-5)
- IGKV4-1 (immunoglobulin kappa variable 4-1)
- IGL (immunoglobulin lambda locus)
- IGLJ3 (immunoglobulin lambda joining 3)
- IL6 (interleukin 6)
- INHBA (inhibin subunit beta A)
- INHBB (inhibin subunit beta B)
- IRS2 (insulin receptor substrate 2)
- ITM2C (integral membrane protein 2C)
- JUNB (JunB proto-oncogene, AP-1 transcription factor subunit)
- KLF4 (KLF transcription factor 4)
- KLF6 (KLF transcription factor 6)
- KRT23 (keratin 23)
- LRRC15 (leucine rich repeat containing 15)
- MAFF (MAF bZIP transcription factor F)
- MFAP3L (microfibril associated protein 3 like)
- MMP1 (matrix metallopeptidase 1)
- MMP10 (matrix metallopeptidase 10)
- MMP13 (matrix metallopeptidase 13)
- MMP3 (matrix metallopeptidase 3)
- MYC (MYC proto-oncogene, bHLH transcription factor)
- NFKBIA (NFKB inhibitor alpha)
- NR4A1 (nuclear receptor subfamily 4 group A member 1)
- NR4A2 (nuclear receptor subfamily 4 group A member 2)
- NR4A3 (nuclear receptor subfamily 4 group A member 3)
- NUPR1 (nuclear protein 1, transcriptional regulator)
- PEG3 (paternally expressed 3)
- PFKFB3 (6-phosphofructo-2-kinase/fructose-2,6-biphosphatase 3)
- PLIN2 (perilipin 2)
- PMAIP1 (phorbol-12-myristate-13-acetate-induced protein 1)
- PNP (purine nucleoside phosphorylase)
- PPP1R15A (protein phosphatase 1 regulatory subunit 15A)
- PPP1R16B (protein phosphatase 1 regulatory subunit 16B)
- RCAN1 (regulator of calcineurin 1)
- RGCC (regulator of cell cycle)
- RGS16 (regulator of G protein signaling 16)
- RGS2 (regulator of G protein signaling 2)
- ROBO1 (roundabout guidance receptor 1)
- SEMA3C (semaphorin 3C)
- SGK1 (serum/glucocorticoid regulated kinase 1)
- SIK1 (salt inducible kinase 1)
- SLC2A3 (solute carrier family 2 member 3)
- SLC38A2 (solute carrier family 38 member 2)
- SLC6A14 (solute carrier family 6 member 14)
- SOX4 (SRY-box transcription factor 4)
- SPINK1 (serine peptidase inhibitor Kazal type 1)
- SQSTM1 (sequestosome 1)
- SRSF7 (serine and arginine rich splicing factor 7)
- STC1 (stanniocalcin 1)
- THBS1 (thrombospondin 1)
- TNFAIP3 (TNF alpha induced protein 3)
- TUFT1 (tuftelin 1)
- VEGFA (vascular endothelial growth factor A)
- WDR45 (WD repeat domain 45)
- XIST (X inactive specific transcript)
- YPEL5 (yippee like 5)
- ZFP36L2 (ZFP36 like 2 zinc finger CCCH-type)
- ZFPM2 (zinc finger protein, FOG family member 2)
- ZIC1 (Zic family zinc finger 1)
- ZNF331 (zinc finger protein 331)

Decreased expression (41):
- ADH1B (alcohol dehydrogenase 1B (class I), beta polypeptide)
- AKAP7 (A-kinase anchoring protein 7)
- ALDH1A3 (aldehyde dehydrogenase 1 family member A3)
- ALDH3A2 (aldehyde dehydrogenase 3 family member A2)
- ANGPT1 (angiopoietin 1)
- ANP32A (acidic nuclear phosphoprotein 32 family member A)
- BMI1 (BMI1 proto-oncogene, polycomb ring finger)
- CA12 (carbonic anhydrase 12)
- CCNA2 (cyclin A2)
- CRYZ (crystallin zeta)
- CYB5A (cytochrome b5 type A)
- ECI2 (enoyl-CoA delta isomerase 2)
- EIF5A (eukaryotic translation initiation factor 5A)
- ELP1 (elongator acetyltransferase complex subunit 1)
- FPGS (folylpolyglutamate synthase)
- GALNT12 (polypeptide N-acetylgalactosaminyltransferase 12)
- HNRNPL (heterogeneous nuclear ribonucleoprotein L)
- HSPA14 (heat shock protein family A (Hsp70) member 14)
- IMPA2 (inositol monophosphatase 2)
- KAZN (kazrin, periplakin interacting protein)
- KIF20A (kinesin family member 20A)
- LEPR (leptin receptor)
- LOXL1 (lysyl oxidase like 1)
- MTERF3 (mitochondrial transcription termination factor 3)
- NKX3-1 (NK3 homeobox 1)
- NOTCH2 (notch receptor 2)
- NPY (neuropeptide Y)
- PBK (PDZ binding kinase)
- PEX3 (peroxisomal biogenesis factor 3)
- PLIN1 (perilipin 1)
- PRKCB (protein kinase C beta)
- PRKCD (protein kinase C delta)
- RAD23B (RAD23 nucleotide excision repair protein B)
- RARRES1 (retinoic acid receptor responder 1)
- S100A4 (S100 calcium binding protein A4)
- SCD (stearoyl-CoA desaturase)
- SLC27A2 (solute carrier family 27 member 2)
- SORD (sorbitol dehydrogenase)
- TMEM47 (transmembrane protein 47)
- TSPAN6 (tetraspanin 6)
- WFDC2 (WAP four-disulfide core domain 2)
